# K562 PJ34 10UM 24H

Organism: Homo sapiens
Source: Enrichr library Sciplex Drug Perturbation Signatures 2025
Set type: genes differentially expressed after treatment with a drug or compound
Resource: https://jaspar.elixir.no/

Up-regulated or higher (496):
DOCK11, SUMF1, SLC11A2, EIF3A, BICRAL, RPL30, MFSD8, UVRAG, CMIP, RAB11FIP1, YY1AP1, XPO6, USP8, TBC1D14, CLSTN1, UGGT2, TBK1, TUBB, PPP1R12A, GNAI3, RNF121, FARS2, ACD, RREB1, ANKLE2,
TTC27, EIF3H, PLOD1, P4HA1, BAG6, SPG11, IFT88, RBM20, UNK, STIL, MAPK8, NUP62, MED15, ARFGEF1, ITFG1, TAPBP, RFX3, CLTCL1, ATP5PB, UBE2J2, KANSL3, CRADD, CEP170, KAT2B, RPS12,
SLC39A14, PHF3, CDKAL1, BCR, ELF2, POLR3H, RAD51B, RNF213, ZCCHC7, BCL6, PLD3, DENND4A, NFATC2, PPP1R9B, ATP11B, SNRPD3, SLCO2B1, SPATS2, ABCC4, TCF20, FRYL, BRD3, RPS25, MYH10, BCAP29,
AOPEP, KDM7A, NSD2, PIEZO1, CANX, RPL13A, YBX1, GALNTL6, LIN54, RPS11, STRN, CEP20, CDK12, USP4, KTN1, DCAF1, ZFPM1, LIMA1, CIAO1, ASCC1, PLK4, NIPA1, CDK19, ELP6, CUL1,
ARL15, NAE1, STARD3NL, ZBTB35, COX8A, ELP4, DLG1, PTH2R, EP400, IGF2BP3, ATRAID, TOMM20, WDR4, MYO1D, ATP6V1A, MITF, MACC1, TBC1D5, RNF138, NSMCE2, LMAN2, UBXN7, COPE, USP20, EIF3L,
OSGIN2, MORC3, AK1, XKR3, IARS2, NBAS, MOB3B, CHD1, WDR62, NUCB1, CENPE, PKN1, TBC1D32, METAP2, NOP56, FNIP2, COG4, HIVEP1, HMBOX1, MBNL1, PPP3CA, RAPGEF2, CCM2, MORC2, LRBA,
MAP3K14, UIMC1, CNNM2, SSBP2, CHORDC1, USP15, COX20, PRDX5, DMWD, BNIP3L, XRRA1, KIAA0319L, MCM6, RAB7A, USP49, SPTLC2, PBX3, SDHB, KARS1, ZNF638, ANKRD17, RNF24, PSPC1, HERC2, RAB10,
ERGIC1, MECR, SF3B2, RFX2, CDC25A, LTAP1, HAUS8, THOC2, TMEM242, PLEKHA2, CUL5, FAT1, MAN1A1, PDCD6IP, HECTD4, LARP1B, UBE4B, TPT1, EEF2K, MLLT1, MBD4, DNAH14, BST2, BSG, PPM1H,
CHD6, TRIM33, GLYR1, CPEB4, TMEM245, SATB2, KMT2C, PPIL2, CORO1C, UBN2, EIF3I, MCM3, PEAK1, CMBL, UBR1, STRN3, RELN, STAM, RPS3, SRPK1, SRSF4, UPF2, RERG, ARHGEF12, KLHL22,
YIF1B, NOL8, KDM4B, SPRED2, DCP1A, MED23, USP24, TPST2, CD63, FAM13A, EIF4G3, PI4KA, MAML2, PHTF2, UBL5, CYREN, PNN, TPX2, NFIA, ETV5, ZNF445, VEZF1, GNAQ, SND1, PBRM1,
GALNT15, EPB41, AGO3, RBM6, PKM, PCYOX1, ZRANB3, TPR, SIPA1L3, FBXO11, ATP5MF, UBE2K, CTDSPL, PCED1B, HNRNPC, SLC25A2, CLPTM1, DNM2, FAM178B, MED13, TMED5, PRPF8, SLC25A16, SMARCC1, UBE2D2,
FUBP1, CCDC91, SDHA, ZNF609, EXOC6, PSMA1, PPM1E, SON, EIF3M, PXK, WNK1, N4BP2, TRIM66, PSMA5, KIDINS220, BRCA1, RLF, ATG10, SETD2, FLNA, RPLP1, HMBS, ATP6V1H, POLA1, PLEKHB2,
ABCA3, SCD, SRRM1, MCFD2, POLR2L, SIL1, KDM4C, ACTR2, SLC35E3, FLOT2, RSBN1, SFXN5, USP36, MCAM, RPS14, PPA1, GMEB1, LOC112694756, MUSK, LCLAT1, SBF2, MPC1, PRPF38B, RRP36, MAP3K20,
ZNFX1, PSMC2, PRKAR2A, MAST2, SRSF11, CDC25C, TRPM7, GRB2, NUP155, SLC2A1, PPP6R3, FLOT1, EYA3, SBNO1, TYW1B, USP34, SACK1D, VAPA, NKTR, DYNLT1, SMC6, PDPR, SENP7, HIC2, SNX25,
RAB6A, MLXIP, UQCRC2, APTX, HBA1, USP9X, RPS8, FAM168A, WT1, NOL9, TIAM2, WDR45, EXOC1, EDC3, SCAND3, SLC1A5, RPS6KC1, FAM120B, PPP1R10, DDX17, TRIM28, PRKAR1B, RBM4, NOC2L, PIK3CB,
AGO1, NLRP1, STK24, ZNF100, SOD2, SLC2A3, ABI2, OXNAD1, YWHAZ, PPFIA1, BCLAF1, FHIT, RPL35, MOV10, RNF40, CCDC138, SPG7, PHRF1, NSRP1, NARS2, SUV39H2, PCMTD1, DHTKD1, GABRG3, EPS15,
WDR44, STT3B, LRIF1, ELOVL5, CLEC16A, IQGAP2, HEATR3, USP48, MMAB, NRDC, YTHDF3, RPL14, AHNAK, GATA1, UBE3C, USP39, PABIR2, NUP107, DHX32, CDK17, PTMS, MAP3K4, ABCC5, EIF2S3, POTEF,
UNC13D, SORT1, SMIM8, BRIP1, TBC1D22A, H3C4, ZNRF1, FAM222B, COX6A1, ENO1, SLC22A23, CCND3, HNRNPM, ABL1, COX7A2, MICAL2, HACD3, ITSN2, GAPDH, CAP1, UBE3D, R3HDM2, TOMM70, CAVIN1, PRPSAP1,
APOE, GRB10, MFSD12, H2AZ2, NUP160, KATNIP, CAPN1, HERC4, ANP32A, PRKCQ, PPP1R12B, MAP3K5, AGAP1, PFN1, DCAF6, KLF1, RSRP1, AHCYL2, CPSF6, RAI14, QPRT, TFDP2, EEF2, ARID1B, LRCH3,
BUB3, TXNRD1, LRIG1, ESYT2, PHACTR2, UFD1, ARHGAP35, CUX1, PIGU, KAT6A, GRAP2, GSTK1, CDC45, SKIC3, CCNF, ZNF106, ZDHHC17, TWSG1, PCCB, XRN2, VPS13C

Down-regulated or lower (499):
ANKIB1, DGKH, MBD5, SEC63, TCP1, SUSD1, CLASP2, CHD8, YWHAG, RBM19, STK40, CEP128, NDUFA10, PTPRB, THRAP3, ATAD3A, POM121C, ACACA, CDH12, TM7SF3, LIMS1, MICU2, TFDP1, TRPS1, SRPK2,
SORBS1, SMC4, SPAG9, NEDD4L, SKP1, MTREX, PDXDC1, TANGO2, NIBAN1, TNFAIP8, HIBCH, DNAJC3, LRPPRC, RHOH, CERT1, METTL16, WTAP, RNF157, ADCY7, CERS4, TET2, CDC42BPB, NOP58, RUSC2, ITPR1,
PPP2R2A, PARD3B, CEP85L, RPS17, GOLPH3, SLC10A7, NRIP1, STON2, ARIH2, TRIM24, RABGAP1L, RUNX2, STAU1, RPL22, HSPA5, SQSTM1, ZMIZ1, MARCHF3, TOP2B, PARD3, EIF5B, RAB3GAP2, RBMX, F8, DHDDS,
CLASP1, ATXN7L1, PPARD, SPTBN1, EIF2B3, TXNIP, VMP1, CHD9, ARHGAP21, SH2B3, TTC7B, CLASRP, PKP4, TOP6BL, UBR4, NRF1, ZNF367, SLTM, NSUN4, WASL, LSG1, STAT5B, TAGLN2, JAK1, TAF15,
FER, HSP90AA1, UBE2G1, ATP2B4, AKAP9, ZNF518A, PRKAR2B, RBM10, NUP214, INTS10, ZNF318, LETM1, SUPT20H, ASPH, PDSS2, CYTH1, KIF13A, KAT6B, ATP8B2, CWC22, HIPK2, NUCKS1, SLC6A6, NAV1, TTC28,
MTHFD1L, NCKAP1, MYO1E, ENPP3, ADGRB3, NCAPG2, NDUFS6, DDX56, CEP350, HIP1, CENPN, MARK3, ELOVL6, MEIS2, DCAF17, STXBP4, TEC, SOS1, TLK2, HM13, CSMD1, UBE2E1, ARID4B, RNF34, ABHD3,
MGAT5, TRPC4AP, CLIC1, ZC3HAV1, TRIM37, CA8, RFX7, RCOR1, FNDC3A, ECPAS, MMS22L, TAB2, KAZN, TMEM164, HIBADH, FNDC3B, UBE2B, GPATCH8, PELI1, ZEB2, TFCP2, MLLT10, RALY, MKI67, RYBP,
DIAPH1, RPS18, RAI1, RTN3, QSOX1, FBH1, PPP2R5C, TRIM27, RPSA, SRRM2, ANTXR2, LMBR1, TATDN1, CREB3L2, RPS29, KCTD11, FAF2, NPM1, AATF, BCAT2, GART, DDX46, SEMA3A, CDK13, SLC3A2,
CTNNA1, IPO9, STX8, ICE1, JMJD1C, NAA25, FBL, RABEP2, ASAP1, DIAPH3, CWF19L2, GABPB1, POLH, ADNP, AFG2A, MRRF, RNF216, CPED1, SUPT3H, NUSAP1, TMEM161A, NHSL3, SERBP1, ETV6, TUT7,
LRP12, CLIP1, PRKCB, BMP2K, SMYD3, FLNC, PRRC2B, ARF1, CHD4, ANK3, ZNF451, SLC16A1, SYNCRIP, HSPD1, MACF1, PBK, ORC3, ARHGAP24, RPL8, HBG2, SCAF8, TRIM44, MBNL2, PKIB, OS9,
CTSC, RPL12, ETF1, TSC22D4, CALR, PSMB2, BACH2, AFMID, TRAPPC12, UBR2, RAD54L2, MTMR12, DNAJB14, AIG1, SCN9A, MEF2C, GOLGA8B, GALNT11, RALGAPB, GNB1, KNL1, MCM4, CYFIP1, ALG13, NCAM2,
NFATC2IP, MIER1, HMGCR, SKA2, BLM, SLC33A1, MYL6, PHC3, NCOA3, ATP5F1C, CEP295, SREBF2, PPP4R3A, STXBP5, MCU, NUP210, PABPC1, SERP1, USO1, RPS6KA3, RIPOR3, SESN2, PLEKHA5, POLG2, CNOT2,
PDE4DIP, RBM39, RABEPK, PAICS, HSP90B1, MSN, MAPK14, MBTPS1, SCARB1, TPM4, EVI5, SIN3A, KIF14, PLIN3, PPP1R8, ATF7IP2, IBTK, RABL6, COX10, EPRS1, TNIK, ATP2A3, NCOR1, CENPC, KDM6A,
RHBDD2, GATAD2A, SOS2, CAPZB, KYAT3, SCAI, MAST4, DDB1, SPOPL, USP32, RIC8B, SOX6, NUP188, PSMD14, PA2G4, WWC2, LMNA, ESRRB, TBL1X, AFF1, TSLIG1, SLC25A37, PRKRIP1, GBE1, LYRM4,
AMPD3, VWA8, NFX1, MRE11, SLC38A1, SIPA1L1, ZNF804A, DHX15, RPL7L1, DNAJC9, CUL4A, P4HB, PPIP5K2, PCDH9, CPEB3, FTO, RERE, GON4L, TMEM44, NUDT4, ACBD6, FKBP5, WWOX, CD58, IPO7,
CELF2, XRCC5, ABHD12, VCP, HIRA, RSRC1, MAP1B, NUDC, ARHGAP6, UBB, SEPTIN9, DNAJA3, TUBB6, RPN2, SETD5, PTPN2, RHBDD1, ILF3, GOLM2, TTC7A, ENOSF1, CALU, LARP4B, GFOD1, NF1,
ZYG11A, TCF12, MAP4, GFPT1, IQGAP1, GIPC1, KMT2E, MYDGF, PHTF1, SPTBN2, TNFRSF10A, MDN1, CMTM4, NQO2, CLINT1, LDLR, PRMT3, TBL1XR1, SCAP, WDR26, IGF1R, EZH2, SLC7A11, HP1BP3, IGF2BP2,
PDE8A, RHOT1, COPA, ZBTB11, RAP1B, MYO16, ANKRD11, AVL9, PALB2, BRAF, NOL10, VPS35L, TARBP1, ACSS2, ANKRD12, ADAM9, DCHS2, FBXL13, SUCO, ATF6, CASS4, CMSS1, ANKS6, SLC25A42, FDPS,
HAT1, RNF115, CCDC137, HNRNPH1, RARS1, CES2, NFATC3, RPL6, ALDH1A2, CARS1, ST8SIA6, RTN4, SF3A3, PDE3B, COA1, QKI, RPS27A, HDAC8, SPIDR, ZNF708, PTBP3, DDX10, NEBL, BLTP1, HNRNPK,
PMM2, FRS2, SAMSN1, ACLY, GAB2, MIDEAS, STRIP2, SRSF10, PMEPA1, CRTC3, ZFPM2, QPCTL, NAA15, GIGYF2, HSPB1, ZBTB20, JPT1, PTPN11, CTNND1, AAK1, ARK2N, COMT, MAPK1, CDC14A
